Gene list: PIM1 knockdown 96h A375
Species: Homo sapiens
Database: Enrichr library L1000 Kinase and GPCR Perturbations
Set type: genes differentially expressed after knockdown, knockout, mutation or overexpression of the named gene
Resource: https://clue.io/

Up-regulated or higher (300):
RIC3, MC1R, PSG11, STXBP5L, NUDT7, MGC4859, YIPF4, POM121L2, OR11A1, PCDH11Y, ZNF224, CACNA1C, NOS1, JRK, PCDHB1, RAVER2, PCDHA6, JPH2, TRPM8, TRPC5, MYEF2, TAF4B, SLC5A4, DNAH2, FLJ20712,
TEX41, MAPK4, IFNA14, ZNF667, CYP2U1, GPR85, HR44, EPHA5, MGC2889, GH2, MAML3, AMELX, TRIM48, HECW1, SRC, BTG4, CTIF, DCC, HCRTR1, RORB, EFNA2, MAGEB3, RIMS1, SEMA7A, LATS1,
HERC2P3, HOXB8, MYO7B, PRAMEF12, LINC01565, EFNB1, FLJ21369, GRM7, FGF23, DCT, DOCK6, NKX2-5, LOC100507164, WNT1, PCDHGA11, GPR45, USP29, GRID2, TRPV5, HTR1A, H2BC13, H3C1, PCDHGA1, B3GALT1, GPR50,
GTPBP10, KIAA1654, MOS, PODXL2, GABRB3, ARHGEF15, DAGLA, DRD3, OR2F1, DNAJC28, CCKAR, MYO5A, TTLL3, MBD2, RPL7, ZNF471, H4C7, TSBP1, ADRA1D, GLRA3, SCAND2P, GNRHR, GLP2R, BTNL2, FLJ13224,
RLBP1, ADGRV1, CELF3, TRPM1, CBX8, TBC1D29P, IFNA6, KCNH6, LOC284244, ZNF674, THAP9, FCGR1A, TAS2R8, MEAK7, PDE12, CNNM1, PDE6C, RGS12, CCDC85B, RPS6KA6, POU6F2, ZBTB1, PDZD7, ZNF154, PBOV1,
OR7E87P, IGFBP3, CRYGC, CCDC144A, OR3A1, ADRA1A, SP3P, ZNF287, BMP8B, FASTKD2, ZNF81, PBRM1, INSL6, KCNJ13, CTAGE11P, GPR31, TNP2, MUSK, HEXA-AS1, KLHL35, LRTM1, WSCD2, TLL1, HCRT, SLC2A4,
SLC45A2, MAGIX, FUT9, PYGO1, NR2E3, H3-4, TTTY2, OR2W1, IL17A, NPFF, IL23A, PPIEL, SLC49A3, DDR1-DT, PPP4R4, FBXW10B, PAX4, ZNF362, TACR1, MIP, VENTXP1, DOCK3, LINC03124, RASA1, ERC2-IT1,
POU3F3, SIGLEC8, CHD5, NPVF, CMKLR1, LRRN2, C3orf36, LYZL6, LOC100093698, MTUS2, CRHR2, LOC100131298, KLRC4, PRKN, GJA9, OR2S2, CBFA2T2, SPTLC3, GRIA4, RAB40AL, PLCH1, ANXA2P1, PSORS1C1, SLC7A4, PPBPP2,
LINC00474, NPY6RP, NRDE2, ANKS1B, NSUN7, SPAM1, VPS33A, TNR, SGCD, OR2J2, ZC4H2, ZBTB33, PVT1, NAG18, FLJ11292, LOC100294145, CSF2, ABTB2, TAS2R7, IQSEC3, LOC57399, SERINC1, ZNF214, CCDC87, CSHL1,
RUNX2, GUCY2F, TTC22, GCM2, RARS2, ZNF355P, PREX2, PPARA, SCIN, KCND3, RASAL2, HCN4, EXTL1, CDKL5, IFNB1, HNF4G, MTNR1B, PODNL1, LPAL2, ZFYVE9, MYT1, ELOA2, ZNF549, NPHS1, ZNF816,
CIRSR, MTRF1L, IFNA21, AP4E1, TECTA, MCF2, KCNC2, SMG7-AS1, GPR3, TEX12, GCNT4, SLC18A3, HCG4, MYF5, LINC00588, SPIN2A, RRN3P1, IFNA16, ST8SIA2, DIO3, NPBWR2, HIF3A, AP1G2, H3C12, EPM2A,
SLC1A6, CEP41, PCDH11X, MTMR7, NOP14-AS1, NEUROD4, VPS53, PAX3, NPHP1, LCOR, HS3ST3B1, RPS6, VIPR2, GPX5, AFF4, TRMT9B, PIWIL2, TRPC3, ZFP2, IFNW1, DMWD, CMKLR2, ATXN3L, ZNF79, LOC100134713

Down-regulated or lower (300):
AARS1, ABHD8, ACSBG1, ACSM1, ADAM18, ADAM20, ADGRE3, AGFG1, AGK, AGPAT3, AIRE, AMELY, ANAPC13, ANAPC15, ANKRD26, ANKRD40, ANXA7, APAF1, APTX, ARR3, ASIC3, ATF6B, AUNIP, B4GALNT1, B4GALT7,
BIRC5, BMAL1, BMP2K, BRCA1, BRCA2, BRF1, BTBD7, C1orf159, CACNA1I, CACTIN, CAD, CAMKK2, CANX, CCDC28B, CCDC86, CCDC9, CCHCR1, CDC20, CDC27, CEACAM3, CENPM, CENPS, CEP104, CEP135, CEP72,
CEP85, CHAF1A, CHAF1B, CIZ1, CNTRL, COPE, CORT, CREBZF, CRYBB2, CYLD, CYP2A7P1, CYREN, CYTH1, DARS2, DCAF15, DCAF17, DDX28, DDX51, DHX34, DNA2, DNAJC11, DNAJC16, DOLK, DOLPP1, DONSON,
DPH2, DPM2, DRD5, DTX2P1-UPK3BP1-PMS2P11, DUS4L, E2F4, EEF1A1, EEF1AKMT2, ELK1, ENOPH1, ENOSF1, ENOX2, ENTPD2, ERCC8, ERG28, ETV3, EXD3, EXOG, EXOSC2, EZH1, FANCC, FBXO5, FEN1, FFAR2, FGF16,
FLAD1, FSHR, GAPVD1, GGCX, GIT2, GLE1, GNPDA1, GORASP1, GRK2, GRK6, GRM6, GRTP1, GSTA3, HDAC3, HGH1, HIGD1B, HLA-DRB4, HLCS, HPCAL4, HSDL2, HTR6, IGHG1, IKBKG, IKZF4, IMPG2,
IPO9, JPT2, KBTBD4, KCNA4, KRT35, KRT37, KYAT1, LILRA1, LILRA3, LILRA5, LIM2, LIMK1, LLGL1, LMO1, LOC100129250, LOC100506571, LOC400084, LOC730101, LRCH4, LUZP4, MAG, MAP3K13, MAT2A, MBD3, MED16,
MED27, MEGF9, MIIP, MLLT10, MLST8, MRPS14, MTHFSD, MTNAP1, MTOR, MTRR, MUC8, MYH15, NADK, NAGA, NAGLU, NCAPH2, NCLN, NDUFAF5, NECTIN1, NFKBIB, NIPSNAP1, NKX6-1, NMT1, NUBP1, NUBP2,
NUP188, OBSCN, OPRL1, OTUD7B, OXT, PARP1, PCYT1A, PEX14, PGM3, PGP, PHTF2, PIAS1, PIGO, PKD2L1, PKMYT1, PLA2G2E, PLA2G3, PMS2P1, PMS2P3, POLR1HASP, PPP5C, PRAMEF10, PRUNE1, PSMD11, PSME3IP1,
PYCR3, QTGAL, RABL6, RAD51, RAD51D, RBL2, RECQL5, RIN3, RNF216, RNF8, RPGRIP1L, RPL21, RPL27, RPL32, RPL41, RPL7A, RPL9, RPS10, RPS13, RPS14, RPS18, RPS19, RPS23, RPS3A, RPSA,
RPUSD2, RTF2, RUVBL1, S100A5, S1PR2, SARS2, SCGB1D2, SDF2, SEC14L5, SEMA4G, SENP2, SETD4, SFI1, SHPK, SIRT5, SLC19A1, SLC24A1, SLC2A8, SLC38A1, SLC39A9, SLC7A5, SMC4, SNAPC5, SPHK2, SPPL2B,
SRBD1, SSNA1, SSX2IP, STK11, STOML1, STRADA, STX17, STX2, SUV39H2, SZRD1, TAAR3P, TAF1, TBC1D10B, TCF3, TEDC2, TEX261, THTPA, TIMELESS, TIMP1, TMEM209, TMPRSS5, TOP3A, TPT1, TRAIP, TRIM17,
TRMO, TRMT13, TRMT1L, TRMT5, TSR3, UBE4B, UBOX5, UCP3, UNC119, UROD, USP21, USP32, USP39, USP5, VAMP4, VPS41, VRK3, WDR55, WDR62, ZBP1, ZBTB7C, ZCCHC4, ZP2, ZSCAN2, ZSCAN32
